Gene set: Illumina Polycystic Liver Biliary GSE73579 1
Species: Homo sapiens
Database: Enrichr library RNAseq Automatic GEO Signatures Human
Study: GSE73579
Set type: genes differentially expressed between conditions of a GEO RNA-seq study

Up-regulated or higher (250):
EEF1AKMT2, TBL1Y, LRRC28, ALKAL2, DONSON, CAMKK1, RNF212, CTD-3092A11.1, C3, KIF22, PTPN20, SAMD1, SEPTIN11, KNSTRN, UBE2L6, CNKSR2, UTY, TMEM191B, CTD-2574D22.6, ZBTB2, MAGED4, FAM167B, C2, COL4A2, APOBEC3D,
ICE2, YJEFN3, PDE10A, ITGAV, ZNF286B, NDE1, FUT9, ZNF285, MSANTD3, PLIN5, TMEM38B, COCH, ZSCAN18, RP11-64D22.5, STK3, FCHSD2, PALM2AKAP2, AC004381.6, SOWAHA, CKS2, NSD2, MEST, ACBD7, KRABD1, C2CD4C,
VSNL1, C12orf60, HLA-DMB, TGFB1I1, TYMP, MAGED4B, GAS6, CTAGE4, SCML2, MAD2L1, KHK, NKPD1, GGT4P, PCM1, LSM6, MZT1, ROCK1P1, ATAD5, CD22, UBE2SP2, PAX8, MSANTD3-TMEFF1, N4BP2L1, PRKY, RPL39L,
PDE4A, QSER1, NCAM1, FBXO17, RIPOR2, ZNF496, DDX3Y, RP11-762I7.5, HADH, AHRR, PI4KAP1, BMPR1A, PARP4P2, RASA4DP, XXBAC-BPG116M5.17, MROH8, RUMY2, PROC, DDX11, RFC5, AC009133.22, BTBD8, NPM3, SPP1, QNG1,
KRT13, ZBTB10, C18orf54, IGFBP2, CXCR5, PLXND1, TRIM16L, FLI1, CKAP5, CLMB, GPSM2, CENPW, HAUS8, LBR, LRRC37A9P, C1QTNF3-AMACR, CDCA3, CDCA2, GGT1, AC254944.1, BMP8B, RP11-1212A22.1, CNTNAP3B, HYI, IFIH1,
GYG2P1, ZFP69B, CEP85, RNF157, TNFAIP2, GGH, DDO, LDHC, ARHGAP11A, MCUB, NPIPA8, RP11-564D11.3, RGPD2, BLMH, RAB3IP, CABP7, CENPE, OR2A9P, CD38, PM20D2, EXOSC9, PPP2R3C, ULK2, EFCAB13, SET,
TMEM171, GBP4, RIPPLY3, ATAD2, RPSAP70, DBF4, CARMIL3, TFAP4, KDM5D, NGDN, NUP58, EIF1AY, FGD1, ARHGAP33, TRIM59, NPHP3-ACAD11, GATA5, SERPINA3, CDCA5, SLITRK5, PRIM1, ZNF22, BANF1, TRIM7, H2AZ1,
LOXL1, DDX43, ABCB6, USP9Y, RP11-305M3.2, NT5M, CCDC88A, CES1, RPS4Y1, AIFM2, ZFY, NFE2L3, PBX3, UBE2SP1, AC027682.1, GASK1A, ALDH1L2, PCGF6, FRG1EP, ENDOD1, H2AX, HLA-DPB1, TGFBI, CCDC117, BIRC3,
HMSD, CHST1, NDUFS7, XKR5, RBAK-RBAKDN, PITPNM2, TRMT9B, SLC30A4, LONRF1, GSDMD, GPC6, NFKBIA, MAZ, TXLNGY, EMILIN2, COL9A3, WEE1, RHEBP1, CDH23, IL1B, TMSB4Y, BMP2, FBXO5, PHF19, RP11-382A20.3,
RAVER2, UBE2S, DPP10, NETO2, ZNF382, PLIN2, IL17D, C21orf58, SEPTIN8, GUCA1B, TACC3, HEATR6, SLC2A4RG, RIMS2, IL15, CH17-431G21.1, NUBP1, ASB14, LGI4, KCTD15, GPAT3, ICOSLG, CCSAP, LOC102724560, SURF1

Down-regulated or lower (250):
SPOCK2, RNASE1, MASP2, ADGRG2, WASH5P, LDLRAD4, OR2A20P, RSPH1, OSBPL3, RUNDC1, KRT18P27, RP11-435I10.4, CFP, ZC3H12B, SRGAP3, NT5C1B, PTPRN2, PYROXD2, GPAM, EXOC2, ATAT1, ZFX, FAM222B, AC005336.4, DDX11L1,
RORA, CCNL2, CH17-258A22.4, MOSPD1, DDX5, PPP1R12B, RP11-111F5.5, PCDHA3, GOLGA8B, SLC35E2B, PNPLA7, NUDT22, MAPK8, FER1L6, ZNF75D, YTHDC2, ALS2, MST1R, PDLIM5, PABPN1, PUDP, ARHGEF28, AL135787.1, ZNF513, DDX3X,
TEKTIP1, RP11-686D22.7, ARL14, AP1S3, BOLA2, FDFT1, ZNF883, IKZF3, SLFN12, NR2F1, GALNT1, SLC1A1, FRMD5, ATOSB, GREM1, PHLPP2, EIF3FP3, SRA1, RP11-101E3.5, BCL2L15, DNAI4, PLCD3, SYNE1, ANXA3, TMED6,
MATCAP1, IL1RN, NBEAL1, IP6K2, CHRNA7, ZC4H2, GAK, ZNF596, HTR1B, NR1I3, RP11-49C9.2, GJB4, MTM1, HACD4, TMEM131, S100A1, CETN2, PFKFB2, FAM76A, TXLNG, FOLR1, PHACTR3, MOAP1, EPPK1, FOCAD,
VPS37B, KRT18P25, RSPRY1, CSPG4P10, TMEM79, PCDH7, MILR1, RNF152, PCDHB16, UTP3, C5orf24, UGT2B7, ZRSR2, SATB2, KCNF1, FBXO28, ABHD2, ARSD, BLCAP, ATP8A1, H2BC20P, UBA1, PJA1, AC112497.1, KDM6A,
GOLGA6L22, PNPLA4, RP11-2C24.9, ZNF547, ASS1, KRT8P8, EML1, SPDYE6, PRDX2, MGAT5, RP11-345J4.3, SPIN2B, TAF7, MTND4P26, LRRC73, SLC22A20P, CTD-3105H18.16, CEACAM3, CCDC125, ANKLE1, SH3PXD2B, RP11-295K3.1, NPIPB3, NAV1, CMB9-22P13.1,
AC097374.2, LILRB1, ARL2-SNX15, SLC7A8, RP11-347C12.3, ABC14-864958H18.2, ENGASE, PMEPA1, SPPL2A, CFAP263, EPM2AIP1, TMC3, EFCAB12, LLNLF-176F2.1, LY75-CD302, PON2, ALG13, MRPS33, ADGRD2, CEACAM8, DGKQ, WDR45, DNAAF11, CLCF1, PLEKHA8P1,
FAM124A, RPS4XP22, NSDHL, EIF1AX, TMEM139, EFCAB6, ZNF224, H2BC26, TIMM10B, ZNF431, SLC9B2, ADCY6, RP11-536C10.3, MYOM1, CHM, IDUA, P2RY8, SYAP1, SLC7A14, ENTPD3, ZNF708, PITPNA, TMEM88, SACK1F, FAM151A,
ACCS, TRIM66, CEACAM6, CFAP44, RFLNA, S100A16, FSTL4, PLGLB2, ZNF626, ANKRD19P, MIMS2, CA5BP1, CANT1, ANXA2P3, KDM5C, RHBDF1, LTBP3, SLC4A1, PDZD8, PLEKHM1, CFAP221, AC026348.1, SERPINB8, GALNT5, RP11-486A14.1,
PIGB, FBP1, DMRTA1, CLEC18B, IFI44, DYRK1B, CFAP70, ZNF532, GOLGA6L10, SCPEP1, TLN2, GBP3, GJB5, VSIG2, GJA9, LGMNP1, RP11-423H2.1, SEC31B, MISP, PCDHGA2, ANAPC13, TSPAN33, SIDT1, B3GALT5, H3C6
